Organism: Homo sapiens
Source: Enrichr library Sciplex Drug Perturbation Signatures 2025
Set type: genes differentially expressed after treatment with a drug or compound
Resource: https://jaspar.elixir.no/

Up-regulated or higher (500):
ABCB7, ABR, ACACB, ACER3, ACSL3, ACYP2, ADCY8, ADGRG6, AFF4, AK8, AKAP12, AKAP9, ALCAM, ALDH3A2, AMBRA1, ANKRD33B, ANO10, ANP32B, ANXA5, APP, APPBP2, ARF4, ARFGEF3, ARHGAP26, ARHGAP9,
ARHGEF12, ARL5B, ATM, ATOSA, ATP1B1, ATP2A2, AUTS2, AXL, BABAM2, BAIAP2L1, BAZ2B, BCAS3, BCL2L1, BHLHE40, BNIP3L, BPTF, BRD2, BRWD3, C1S, CACNA1D, CACNB2, CALU, CAMKMT, CAMSAP2, CCDC57,
CCDC91, CCDC92, CCNL1, CD46, CD55, CDC42BPA, CDKL1, CEACAM1, CEMIP2, CEP95, CERT1, CHML, CHORDC1, CIZ1, CLEC16A, CLIC4, CLYBL, CNKSR2, CNKSR3, CNNM2, CNOT10, COL4A3, COL4A5, COQ10B, CP,
CPEB4, CRIM1, CRTC1, CSGALNACT1, CSNK1A1, CSNK2A2, CSPP1, CTNNB1, CWC27, CYP20A1, CYP24A1, CYP3A5, CYSTM1, DAPK1, DAZAP2, DCAF10, DCAKD, DCDC1, DENND4A, DENND5B, DIS3, DNAH14, DNAH5, DSCAML1, DSTN,
DUSP4, DUSP5, DYNC2I1, DZIP1, ECE1, EFNA5, EFR3A, EGR1, EHBP1, EHD2, EHMT1, EIF2AK3, EIF3A, EIF3M, ELMO1, EML4, ENSA, ENTPD4, EPAS1, EPC1, ERBB2, ERBIN, ERC1, ERC2, ERN1,
ERRFI1, ETF1, ETFA, EVI5, EXD3, EZR, FAM107B, FAM13A, FAM177A1, FARP2, FBXL2, FBXO11, FBXW7, FCGBP, FGA, FGB, FGG, FHIT, FILIP1, FKBP14, FN1, FNDC3A, FOSB, FOSL1, FRK,
FRMD3, GABARAPL1, GALNT15, GBE1, GCLC, GFPT1, GGNBP2, GLIS3, GLS2, GOLGA3, GOLM1, GOLPH3, GPCPD1, GPRC5A, GRID1, GSE1, GULP1, HDGFL3, HEATR5B, HERC4, HERPUD1, HIP1, HLCS, HM13, HNRNPF,
HOMER2, HORMAD1, HP1BP3, IGFBP3, IGFBP4, IKBKB, IL6ST, INO80, INPP4A, INVS, IP6K2, IQCJ-SCHIP1, IRF2BPL, ITGAV, ITGB1, ITGB5, IWS1, JAK1, KATNBL1, KCNT2, KDM5B, KDM6A, KIF16B, KIFC3, KLHL24,
KLHL42, KLHL5, KMT5B, LAMB1, LATS2, LDLRAD4, LGSN, LHPP, LIMCH1, LIPH, LMCD1, LOC102724023, LPGAT1, LRBA, LRCH3, LRMDA, LRP1B, LRRK2, LTBP1, LUC7L3, MACROD1, MACROD2, MAML3, MAP3K14, MARCHF7,
MBNL2, MBTD1, MCTP1, MEIS2, MFSD11, MIA3, MIB1, MINDY2, MLLT10, MLLT3, MMAB, MON2, MORF4L1, MTSS1, MUC13, MUC5AC, MUC5B, MYADM, MYCBP2, MYO18A, MYO1B, MYO1D, MYO1E, MYO9A, MYOF,
N4BP2L2, NBEA, NBR1, NCEH1, NCKAP5, NCOA1, NCOA3, NDEL1, NEBL, NECTIN2, NECTIN3, NEDD4, NEK9, NFAT5, NFE2L2, NOSTRIN, NPAS2, NR1D2, NR4A1, NR4A3, NR5A2, NR6A1, NRG1, NUMB, OSBPL3,
OSMR, P2RX4, P4HA1, PACS1, PALLD, PANK2, PAPPA, PARD6B, PCDH9, PCNX1, PDE10A, PDE1C, PDE4D, PDE7A, PDGFD, PDK4, PDLIM1, PDS5B, PDSS2, PDXDC1, PDXK, PFKP, PHF20, PHLPP1, PHYKPL,
PI4KA, PIAS1, PIGU, PLAUR, PLCB1, PLCB4, PLEKHG2, PLIN4, PLPP3, PLS1, PM20D1, POC1B, PON2, PPIP5K2, PPP1CA, PPP4R3A, PRKCA, PRKRA, PROS1, PRPF3, PRPF8, PSEN1, PSME3IP1, PTCD3, PTGS2,
PTK2, PTPN14, PTPRK, PTPRM, PUM1, RAB1A, RAB3GAP1, RAI14, RALGAPA1, RALGAPA2, RAP1B, RBFOX3, RBM39, RBMS2, RERE, RFX3, RHOQ, RHOT1, RHPN2, RICTOR, RIN2, RIOK3, RNF138, RNF149, RNF19A,
RNPS1, RPAP2, RPL12, RPL13A, RPL15, RPS16, RPS5, RPS6KC1, RPS8, RPS9, RRP7A, RSF1, RSPRY1, RSRC2, RYBP, SAMD8, SBF2, SCAF11, SCARB1, SCARB2, SCFD1, SCMH1, SCN9A, SEC24D, SEC61A1,
SEC63, SELENOS, SERPINE1, SESTD1, SETD5, SETX, SHLD1, SIPA1L1, SKIL, SLC16A3, SLC22A3, SLC23A1, SLC25A16, SLC25A33, SLC25A37, SLC26A11, SLC2A3, SLC35D2, SLC35F5, SLC35G2, SLC38A1, SLC38A2, SLC7A6, SMAD5, SMIM14,
SMYD3, SNX29, SOX4, SP3, SPATA6L, SPPL3, ST8SIA4, STK17A, STX8, SUCLG1, SUCLG2, SUPT6H, SVIL, SYAP1, SYNE1, SYNGAP1, SYT1, TACC2, TAF1D, TANC1, TANC2, TASP1, TAX1BP1, TBL1XR1, TENM3,
TES, TFCP2, TFPI, TGFBR2, THEM4, THSD4, THSD7A, TIPARP, TJP1, TM9SF2, TM9SF3, TM9SF4, TMEM120B, TMEM156, TMEM165, TMEM168, TMEM39A, TMOD3, TNFRSF10B, TNFRSF21, TNFSF15, TNRC6B, TOGARAM1, TOP1, TOP6BL,
TPCN1, TPM1, TPM4, TRA2A, TRAM1, TRAPPC12, TRIM37, TRMT10B, TRPC4AP, TSG101, TXNDC11, TXNL1, TXNRD1, UACA, UBE2D3, UBE2E1, UBXN2A, UBXN4, UEVLD, USP24, USP33, USP34, USP36, VCAN, VSIG10,
WAPL, WASF2, WASHC4, WDR35, WDR59, WDR72, WSB1, WWOX, WWP1, XPR1, YAP1, YWHAE, YWHAG, YWHAZ, ZBTB20, ZBTB4, ZBTB44, ZFHX3, ZNF207, ZNF217, ZNF331, ZNF518A, ZNF609, ZNF644, ZSWIM5

Down-regulated or lower (499):
RASA2, UBE2R2, GINM1, MAVS, TBC1D8, TNFRSF1A, AHNAK2, CAPNS1, PRDX1, TMTC3, MED12, RNF213, HNRNPUL1, MCM8, PITPNM2, ULK4, LPP, KIAA0319L, NFIA, SAE1, BOD1L1, PIF1, ZFR, FLNA, TPR,
AP2B1, AKR1B10, VIM, XRCC5, RFWD3, RPS17, NEDD1, FTL, KRT18, MAP3K9, SLCO3A1, CENPF, PRC1, STRN3, NFATC3, SHANK2, KIF11, SKIC3, UGDH, PRKCSH, PPP4R1, ANXA4, STAU1, SQSTM1, RTN4,
SEMA3C, CENPP, EGLN1, BCL7A, EIF1, CLIP1, PLA2G4A, ERGIC3, PUM3, RSRC1, BRI3BP, SLC20A2, PHGDH, ZNRF1, MYO6, POT1, KCTD13, XPO1, FTH1, VPS13C, TBC1D14, UBAP2, MED13L, MEGF9, NRF1,
SPATS2L, TRPC1, CEP112, TMBIM6, SMARCA1, KLHL22, THADA, PRR11, RPL35, SFXN5, FOXK2, STXBP5, ASCC3, CUX1, HACD3, GPX2, MGST1, BRCA1, VDAC2, TGOLN2, MAP7, FAM168B, EXOC4, RPL5, SLC9A2,
ASH1L, IARS2, PLEC, AKR1C3, DBF4B, CTTN, UBL4A, SH3D19, MRPL51, TKT, MARF1, CD151, ABCC1, YWHAB, MASTL, BLM, NFIB, CLIP2, UBR5, RAB10, MTCL2, RPL28, PATJ, ACACA, RBM5,
PLCE1, AOPEP, FBXO17, TMEM164, THRAP3, CPT1A, UBAP2L, AHI1, TNRC18, AGR2, PTP4A2, PYDC1, IPO7, RPLP1, ABCC2, MCM10, UBR3, CALD1, RABL6, PPM1H, PLOD1, KTN1, DOCK5, RIC8B, SLC12A2,
BORCS5, KPNB1, RPL3, ARHGAP29, TNS3, SYBU, ANXA1, PRRC2C, DDRGK1, CDK6, PNPT1, CDR2, DNMBP, NUP98, LMNB1, HNRNPL, TSC22D1, ATP5F1B, GABRB3, SIPA1L3, FOCAD, CEACAM6, PA2G4, PDE3A, SCD,
TMTC2, RBL1, MYO19, TUBB4B, ACTN4, HIPK2, DENND1A, PPP6R3, S100A10, CCNI, SUMF1, CEP170, NSD3, DLG1, GALNT11, AP2S1, CCND3, POLR2L, ROCK2, CTCF, PTEN, FANCI, TRERF1, GAPDH, GPBP1,
PLEKHA7, GPHN, PTMS, CENPE, POLA1, UVRAG, JAG1, HDLBP, PFDN1, TAF15, CALR, TMEM65, UBE2D2, AKR1C1, DIAPH3, TMEM245, MTDH, FGD6, ANKRD27, RNASE3, TCTN3, TAOK1, SSR2, KIF3C, GNPDA1,
OGT, EBF1, ZNF407, HNRNPD, VPS13D, CCSER2, SURF4, PSMA1, CHCHD3, ORC3, PPFIBP1, MTFMT, ROBO1, RNF4, HSPB1, FBXW8, CIAO1, EPHX1, FRAS1, R3HDM1, S100A4, GLE1, FBXL18, PLPP1, RPL6,
DDX56, AQR, UBE2O, MRPS34, GRAMD1A, EPS8, KPNA3, ARTN, NOP56, SLC47A1, DST, RAPH1, HJURP, EEIG1, NRP2, IQGAP1, MAP4K3, MED13, ABTB3, HSP90AA1, GSTP1, C1QBP, SETBP1, NCOA2, AP2A1,
KIF13A, TUBA1B, TSPAN4, IDH1, NUP160, KYNU, NFIX, DNAJA3, MAP3K2, TEAD1, GNB1, ZRANB3, NRIP1, BASP1, ABL2, POTEF, PAICS, MORC4, ABCF2, NSRP1, SMC4, PTMA, RPL32, ZC3H18, RREB1,
DCBLD2, HIBCH, NSMCE2, PRKAG2, TIAL1, NDUFAF6, GSR, MTUS1, HIF1A, PCGF6, RARB, PDS5A, ARHGAP24, KDM2A, CLASP2, CAMK2D, GTF3C1, ALDH1A1, ABTB2, OAZ1, DEPDC1B, CARD8, DEAF1, LIMS1, CHMP2B,
ALDH3A1, JPT1, PRKRIP1, GALNT14, UBAC2, CC2D2A, PCDHB16, DNA2, COBLL1, PCYOX1, ENO1, CA12, BSG, NRCAM, WWC2, EIF5AL1, FASN, AKR1B1, SLC1A5, FDFT1, NUP155, KANSL1, ANXA2, MECP2, BAZ1B,
EIF4G1, NCAPG2, SHKBP1, USP3, TFAP2A, MTREX, DHDDS, RAB35, FLNB, PRRC2A, PITPNA, SRPK2, RPL31, PSMD1, UBC, S100A6, VCP, CLU, HEXA, RPLP2, SEPTIN9, VPS72, GPATCH8, IGSF11, CTSD,
LDHA, PRKD2, RPS2, CCT7, NUCKS1, MAP4K4, MFSD6, RSL1D1, KRT7, CKAP4, NPEPPS, LMBR1, ARHGAP11B, TMEM51, RPL8, R3HDM2, ASAP1, RPL10A, DGKH, TOP2A, RNF168, PRELID2, KRT8, UBA1, AP1S3,
KRT81, CD81, NQO1, ZCCHC14, NUP205, XIAP, CCT3, LMNA, RPS19, TUBB, UBE4B, BTBD7, ESF1, PTPN4, VPS13B, NUP153, B4GALT5, CYB5B, FADS2, WWTR1, ZNF586, CANX, ECI1, ARL4C, AKAP13,
ATRN, TFDP2, CPLX2, CLPTM1, AGTPBP1, CTBP2, JUP, CKAP5, USP32, HSPH1, ASPM, GOLPH3L, CSE1L, CDKAL1, SMG6, RDH11, SLC9A7, RNF13, DHX57, FLOT2, ARPC2, CUEDC1, ZFP36L1, POU2F1, PRPF38B,
SSH2, SERTAD2, OLA1, FKBP2, GTF2I, MKI67, ZMYND8, ITSN2, TSC2, IREB2, DHRS3, TPX2, TRAP1, TPI1, UGGT1, SIK3, AKR1C2, SLC2A6, ATP8B1, CALM1, APBB2, RAI1, SEC24C, PGRMC1, MDN1,
NUP210, HSP90AB1, CAND1, TGIF1, AGAP1, EFTUD2, DNAJC2, TMSB10, TUFM, MUSK, LAMA5, PPP1R10, PKM, SCARA5, JMJD1C, NOP58, NFATC2IP, CEP89, PRKDC, SPTBN1, TRIM28, PAFAH1B1, SCFD2, CNOT4

Set: A549 TMP195 100NM 72H
